# Predixcan trait ranked set proposed, PMC6248311 (Table2)

Organism: Homo sapiens
Source: Enrichr library Table Mining of CRISPR Studies
Set type: hits from tables of published CRISPR screens

Genes (39):
- FURIN (furin, paired basic amino acid cleaving enzyme)
- ATF1 (activating transcription factor 1)
- NPHP3 (nephrocystin 3)
- CSK (C-terminal Src kinase)
- ULK2 (unc-51 like autophagy activating kinase 2)
- MED8 (mediator complex subunit 8)
- PRDM6 (PR/SET domain 6)
- FSCN2 (fascin actin-bundling protein 2, retinal)
- FBLN7 (fibulin 7)
- PHACTR1 (phosphatase and actin regulator 1)
- GSTT2 (glutathione S-transferase theta 2 (gene/pseudogene))
- CTSK (cathepsin K)
- CDC25A (cell division cycle 25A)
- RPS28 (ribosomal protein S28)
- NME1 (NME/NM23 nucleoside diphosphate kinase 1)
- CEP63 (centrosomal protein 63)
- GUCY1A1 (guanylate cyclase 1 soluble subunit alpha 1)
- MED19 (mediator complex subunit 19)
- HFE (homeostatic iron regulator)
- DCHS1 (dachsous cadherin-related 1)
- GTF2IRD1 (GTF2I repeat domain containing 1)
- JPH2 (junctophilin 2)
- SRD5A3 (steroid 5 alpha-reductase 3)
- BAG6 (BAG cochaperone 6)
- PCDHA4 (protocadherin alpha 4)
- DDT (D-dopachrome tautomerase)
- ARVCF (ARVCF delta catenin family member)
- TCF4 (transcription factor 4)
- SLC4A7 (solute carrier family 4 member 7)
- ANAPC13 (anaphase promoting complex subunit 13)
- MRAS (muscle RAS oncogene homolog)
- ARHGAP42 (Rho GTPase activating protein 42)
- ACADVL (acyl-CoA dehydrogenase very long chain)
- DDTL (D-dopachrome tautomerase like)
- GUCY1B1 (guanylate cyclase 1 soluble subunit beta 1)
- PRKAR2B (protein kinase cAMP-dependent type II regulatory subunit beta)
- TMEM8B (transmembrane protein 8B)
- GRID1 (glutamate ionotropic receptor delta type subunit 1)
- RTN4 (reticulon 4)

Study: PMC6248311
